Organism: Homo sapiens
Source: Enrichr library LINCS L1000 Chem Pert
Set type: genes differentially expressed after treatment with a drug or compound
Resource: https://clue.io/

Up-regulated or higher (125):
- ATAD2 (ATPase family AAA domain containing 2)
- CDH18 (cadherin 18)
- NTRK2 (neurotrophic receptor tyrosine kinase 2)
- CD6 (CD6 molecule)
- ADCY9 (adenylate cyclase 9)
- GPR25 (G protein-coupled receptor 25)
- AJAP1 (adherens junctions associated protein 1)
- CDHR1 (cadherin related family member 1)
- ASPN (asporin)
- ZNF586 (zinc finger protein 586)
- CDKL5 (cyclin dependent kinase like 5)
- MSH6 (mutS homolog 6)
- ARHGEF10 (Rho guanine nucleotide exchange factor 10)
- STAT5B (signal transducer and activator of transcription 5B)
- PHGDH (phosphoglycerate dehydrogenase)
- KLHL21 (kelch like family member 21)
- GPATCH3 (G-patch domain containing 3)
- EFCAB11 (EF-hand calcium binding domain 11)
- CIC (capicua transcriptional repressor)
- NGRN (neugrin, neurite outgrowth associated)
- GFI1B (growth factor independent 1B transcriptional repressor)
- FRAT1 (FRAT regulator of Wnt signaling pathway 1)
- CLPX (caseinolytic mitochondrial matrix peptidase chaperone subunit X)
- ITGB5 (integrin subunit beta 5)
- STX1A (syntaxin 1A)
- OR10J1 (olfactory receptor family 10 subfamily J member 1)
- GRK3 (G protein-coupled receptor kinase 3)
- ANKRD2 (ankyrin repeat domain 2)
- OXA1L (OXA1L mitochondrial inner membrane insertase)
- APAF1 (apoptotic peptidase activating factor 1)
- TIPARP (TCDD inducible poly(ADP-ribose) polymerase)
- ANKRD27 (ankyrin repeat domain 27)
- MAP3K4 (mitogen-activated protein kinase kinase kinase 4)
- COL4A6 (collagen type IV alpha 6 chain)
- CLDN9 (claudin 9)
- LAGE3 (L antigen family member 3)
- DAXX (death domain associated protein)
- CENPA (centromere protein A)
- LAX1 (lymphocyte transmembrane adaptor 1)
- BAD (BCL2 associated agonist of cell death)
- GMNN (geminin DNA replication inhibitor)
- ARHGDIB (Rho GDP dissociation inhibitor beta)
- C2CD2 (C2 calcium dependent domain containing 2)
- ENOPH1 (enolase-phosphatase 1)
- COL5A1 (collagen type V alpha 1 chain)
- GPLD1 (glycosylphosphatidylinositol specific phospholipase D1)
- ADH5 (alcohol dehydrogenase 5 (class III), chi polypeptide)
- ACOT13 (acyl-CoA thioesterase 13)
- ELMO1 (engulfment and cell motility 1)
- GNB5 (G protein subunit beta 5)
- BLM (BLM RecQ like helicase)
- ATP2B1 (ATPase plasma membrane Ca2+ transporting 1)
- C6orf47 (chromosome 6 open reading frame 47)
- RPN1 (ribophorin I)
- CLTA (clathrin light chain A)
- BTD (biotinidase)
- EIF4G1 (eukaryotic translation initiation factor 4 gamma 1)
- FERMT2 (FERM domain containing kindlin 2)
- CHRDL1 (chordin like 1)
- ZZEF1 (zinc finger ZZ-type and EF-hand domain containing 1)
- CD47 (CD47 molecule)
- TIMM17B (translocase of inner mitochondrial membrane 17B)
- CIZ1 (CDKN1A interacting zinc finger protein 1)
- ATM (ATM serine/threonine kinase)
- FCAR (Fc alpha receptor)
- HSPH1 (heat shock protein family H (Hsp110) member 1)
- ESRRA (estrogen related receptor alpha)
- DNAJC9 (DnaJ heat shock protein family (Hsp40) member C9)
- FUBP1 (far upstream element binding protein 1)
- BTN3A1 (butyrophilin subfamily 3 member A1)
- CILP (cartilage intermediate layer protein)
- AP3S2 (adaptor related protein complex 3 subunit sigma 2)
- SPP1 (secreted phosphoprotein 1)
- ZNF787 (zinc finger protein 787)
- APPBP2 (amyloid beta precursor protein binding protein 2)
- NOTCH1 (notch receptor 1)
- ANKRD36BP2 (ankyrin repeat domain 36B pseudogene 2)
- CD86 (CD86 molecule)
- CDC14B (cell division cycle 14B)
- ENPP1 (ectonucleotide pyrophosphatase/phosphodiesterase 1)
- ATP5MJ (ATP synthase membrane subunit j)
- OXCT1 (3-oxoacid CoA-transferase 1)
- EDRF1 (erythroid differentiation regulatory factor 1)
- ASB1 (ankyrin repeat and SOCS box containing 1)
- FGFR2 (fibroblast growth factor receptor 2)
- AP4S1 (adaptor related protein complex 4 subunit sigma 1)
- CAPN1 (calpain 1)
- CNIH1 (cornichon family member 1)
- GUCA2B (guanylate cyclase activator 2B)
- CD84 (CD84 molecule)
- WASF3 (WASP family member 3)
- JPT2 (Jupiter microtubule associated homolog 2)
- PRUNE1 (prune exopolyphosphatase 1)
- HGF (hepatocyte growth factor)
- HROB (homologous recombination factor with OB-fold)
- CDKN1C (cyclin dependent kinase inhibitor 1C)
- FGF18 (fibroblast growth factor 18)
- ZC2HC1C (zinc finger C2HC-type containing 1C)
- RETREG2 (reticulophagy regulator family member 2)
- DDX28 (DEAD-box helicase 28)
- ASB8 (ankyrin repeat and SOCS box containing 8)
- CYP2D6 (cytochrome P450 family 2 subfamily D member 6 (gene/pseudogene))
- CDK2 (cyclin dependent kinase 2)
- ATP6AP2 (ATPase H+ transporting accessory protein 2)
- LYRM1 (LYR motif containing 1)
- CHIC2 (cysteine rich hydrophobic domain 2)
- CFAP45 (cilia and flagella associated protein 45)
- PIGF (phosphatidylinositol glycan anchor biosynthesis class F)
- VPS26C (VPS26 endosomal protein sorting factor C)
- RAB4A (RAB4A, member RAS oncogene family)
- PSME2 (proteasome activator subunit 2)
- BOP1 (BOP1 ribosomal biogenesis factor)
- ARHGEF40 (Rho guanine nucleotide exchange factor 40)
- GTF2A1 (general transcription factor IIA subunit 1)
- TFDP1 (transcription factor Dp-1)
- GNAO1 (G protein subunit alpha o1)
- DEGS1 (delta 4-desaturase, sphingolipid 1)
- EGFR (epidermal growth factor receptor)
- CNTLN (centlein)
- GSTA1 (glutathione S-transferase alpha 1)
- VIPAS39 (VPS33B interacting protein, apical-basolateral polarity regulator, spe-39 homolog)
- FRAT2 (FRAT regulator of Wnt signaling pathway 2)
- CASP10 (caspase 10)
- ARMC8 (armadillo repeat containing 8)
- KIFBP (kinesin family binding protein)

Down-regulated or lower (45):
ABCA1, ACSM1, ADA, AGGF1, ALG8, ANO10, ARID5B, ATXN10, BECN1, C13ORF41, CABIN1, CCKBR, CNOT4, COLGALT2, COMT, COPB2, CPNE6, DTNA, EID1, EIF4EBP1, ESR1, FASTKD2, GART, HAVCR1, HNRNPL,
HTR2C, IGSF3, IKBKE, ITSN1, LPGAT1, MAPRE3, NAV2, NPR2, NRP1, PLPP3, POU4F3, RBM6, SMNDC1, STK38, TACC2, TMEM106C, TMEM267, TRPM3, ZNF132, ZWINT

Gene list: CPC011 VCAP 24H-vinorelbine-10.0
